Accelerated Evolution Lncrnas Lineage GSE80554 1
Homo sapiens, Enrichr library RNAseq Automatic GEO Signatures Human

Study: GSE80554
Set type: genes differentially expressed between conditions of a GEO RNA-seq study

Up-regulated or higher (250):
HPRT1, TRNT1, ZMPSTE24, NAA50, SKA3, RP11-529K1.3, GJA1, POLR3G, ASNSD1, RMI1, RP11-475C16.1, FAM111B, EML5, MCM4, ATAD2, C5, TRUB1, CKS2, SKA2, HOMER1, MSH2, GOLGA8J, IRF4, LAMB3, CENPU,
NPIPA5, FAM3C, DUSP6, ATP2B1, MME, VCPKMT, BLOC1S5-TXNDC5, RP11-886H22.1, HSPA13, PPP4R2, SASS6, MOB4, SEC63, OBI1, RSL24D1, SYNCRIP, PRPS2, PCMTD2, RPL9P7, AMD1, TMEM126B, KIAA1586, SLC38A2, RPSAP26, PLXDC2,
RPL7P1, KIF20B, ETV1, PPP1CB, ASF1A, DCPH1, CBFB, RPSAP15, MCM6, GPN3, SEH1L, EEF1A1P11, RPS3AP26, RAB43, CREBZF, ETNK1, CCNA2, MANEA, THAP12, EID1, CCNC, NDC1, RGPD6, RAD51AP1, MSMO1,
ZNF367, LIN9, SPRY4, DEK, CAPZA2, PYURF, NADK2, LYPLA1, IPO5P1, TSN, RP11-20O24.4, ZC3H15, LUC7L2, PBK, MMP23A, TIMM17A, TFAM, CCNE2, CMPK1, PPP3R1, HMMR, EIF3J, RFC3, AC069282.6, MTRNR2L10,
RIDA, ARL6IP1, H2AC6, GALNT1, USP45, BZW1, SRP9, CENPH, WDR89, FBXO5, TTK, RPS3AP6, ENPP7P6, XRCC2, EIF4BP7, H3C12, DLGAP5, GPR155, DR1, NUDT4, VBP1, TMX1, KATNBL1, LBR, AKAP7,
ZFP36L1, EED, TAF7, DCK, DBF4, AASDHPPT, SMC2, WEE1, PKIA, GNG10, PABIR2, PSAT1, CHEK1, ACTR6, EEF1A1P5, GNPNAT1, RGL1, MAD2L1, CENPK, DUSP4, PRPF40A, IKZF2, CEP164P1, TRMT10C, GRPEL2,
MDM2, RPS23P8, ALG6, CDK1, TMEM123, EEF1A1P9, USP1, ETV5, FAM133B, ZNF267, ANKRD28, GLCCI1, NOL11, CLGN, RP11-611O2.3, MSANTD3-TMEFF1, KIF11, AC097523.1, C6orf62, GGH, LRRC40, AP1AR, PRKACB, FLT1, CIP2A,
WDHD1, AGL, PMAIP1, AL513523.2, HIGD1A, LPAR6, CLEC2D, CCDC6, GMFB, RUMY4, HAT1, RNF138, CENPQ, LSM5, DNAJC10, RAP1B, COMMD6, PTBP2, KBTBD8, SMNDC1, RRM2, NOC3L, NDUFA5, MAK16, RPL7P23,
KRR1, AL513523.1, AMMECR1, ARL5A, HMGB3, ZNF639, PFDN4, ZBTB1, TMSB15A, PMS1, FAM107B, VSIG10, SRSF10, TSC22D3, CYCS, PI4K2B, ESCO2, PRELID3B, CNOT7, SNTB1, CAPZA1, TPRKB, ARMC1, ANP32E, TMEM167A,
EIF1AX, APBB2, PRIM1, DMD, MTCO2P12, ABCA12, IL6ST, RP11-618P17.4, MATR3, GDAP1L1, AC090498.1, SLC35E3, ZNF770, NAP1L1P1, ABCE1, MTRNR2L13, C4orf46, HAUS3, ZRANB2, PLEKHF2, CALM2, MTND4P12, IMPA1, SUZ12, HELLS

Down-regulated or lower (250):
FGF17 TRIM46 RAPGEF3 CSRNP1 CHCHD10 RP11-958N24.1 SRPK3 SORCS2 GRIN2D IFI30 LY6H LRRC14B MESP1 ADAMTSL4 PITPNM2 KREMEN2 RASL12 TMPRSS9 ABCA7 OSBPL5 MROH1 C8orf44-SGK3 UNC13D TMEM119 PLAGL1
CDKN1C ANO8 ICAM2 TNFRSF25 GPRC5B C2CD4C FAM171A2 HSPG2 KIF12 PLEKHG5 IGKC FGD2 RHBDF1 ANKRD65 ARHGEF1 STX16-NPEPL1 BGN SMYD3 PLCB3 ALS2CL PKD1P6 ABHD4 HECTD4 TUBB4A MYO7A
TENM2 AFAP1L1 REXO1 TLE1 NICOL1 SYDE1 AQP1 MARK4 LTBP4 SAP25 RAP1GAP2 ARHGEF40 SAMD11 ATG16L2 SRP9P1 NKG7 TMEM63A RAB11FIP1P1 MAPKBP1 PDZD7 FLNC NTNG2 SLC37A1 LRRC26 MSTN
PRSS57 PRKCG MYO1F L1CAM NCF2 VWA5B2 KCNH2 SRC LMF2 NKD2 MYO15B EMP3 CHRNA7 TINAGL1 AL513412.1 LTK ITGB7 BBC3 LAMA5 TCIRG1 GIPR BCL3 TAMALIN GOLGA6L10 PHLDA3
AKAP19 INPP5E SPEG RP5-1022E24.6 MUC4 AL161905.1 CARD19 CACNA1A INSC LTBP3 CAPG RRAS LARGE2 MUC20P1 ATP1A2 DUSP15 PLXND1 CEACAM1 PLEKHA6 LGALS1 PRXL2B MAFA SLC2A5 MYO7B PLXNB1
IFITM3 ESPN IGFBP2 CKB IRS2 KDM6B ZNF177 C1QTNF4 ADAMTS6 MMEL1 ARHGAP33 LCN6 SYNGR1 RBMS3 OTUD7A FBRSL1 GPR153 ALPG LCN10 DNM1 AIF1L OTOF CADM2 GRID2IP FAM20C
RP11-578F21.6 TAS2R3 MUC20 ITGB1P1 RGPD5 SUSD3 PRPH MPG HR SLC26A11 PPP2R5B RTN4RL1 MYO1G VAT1 MT1X MGAM PLXNA4 AMBP CORO6 AC007875.2 EGFL7 FLRT1 SYTL1 TNS1 NRARP
CCDC88B FOXO6 SLC25A29 CTD-3092A11.1 OVGP1 MMP23B U82695.9 LENG8 ZNF204P LRCH4 ERVW-1 ANKS1B METRN KLF16 AGRN IER5 GAL3ST2 LA16C-306E5.2 USP18 SPNS3 EHBP1L1 MAP3K10 IL2RB HIBCH RPL23AP25
NOTCH3 PRR5 RP11-1212A22.1 NECTIN1 FMNL1 MAPK11 TBC1D3I CD70 BRI3 ZNF559-ZNF177 RNF213 TRAPPC9 NTRK1 CITED4 TSPOAP1 ZNF579 PRR36 BAHCC1 MEGF6 ESPNL CUBN CBFA2T3 NR2F6 ZNF771 PFKFB4
AC255093.2 CST7 PTGDR2 PPFIA4 PLXNB3 IGFBP7 ZNF467 CRMP1 ASIC2 SH2B2 ADRA2C SHANK3 CEBPB PRX NLGN2 IGHV4-39 PALM PRR5-ARHGAP8 CRIP2 HTRA3 HES2 MYO1C R3HDM1 TNXB PKD1P1
